LJP007 A375 24H-dinaciclib-1.11
Homo sapiens, Enrichr library LINCS L1000 Chem Pert

Set type: genes differentially expressed after treatment with a drug or compound
Resource: https://clue.io/

Up-regulated or higher (169):
MSRA, EIF5A, PLAGL1, OLFM4, EGR2, LHFPL6, LCN2, PSPH, STIMATE, CCL8, ZSCAN18, RGS2, TYROBP, CES1, LMO2, EGR1, SORD, MAOA, TBC1D9B, ETS2, MDFIC, IGFBP5, GADD45A, ENPP4, RUBCNL,
BBLN, KLF2, BTG2, ORM1, FBLN1, GUCY1A1, TSPAN7, STC1, FOS, C7, TRBC1, EFEMP1, PSMB9, MYC, GPX1, SCG2, SFTPA2, ANXA6, ITM2A, NTS, IGFBP2, PCOLCE2, SEL1L3, CCND2, MN1,
MAPK13, GPRASP1, LRRC17, SLPI, DUSP1, G0S2, CSPG5, RARRES2, IDO1, VPS28, GADD45B, C3, ATF3, FMO2, GALNT12, PTGS1, FRS2, PTN, RBP1, GPM6A, CPE, TGFA, SELENOP, AOC3, THSD7A,
FGL2, CPM, EGFL6, DSP, ALDH1A3, KCNJ2, GUK1, CLEC11A, DPYSL3, CDH11, AMFR, JUNB, ELOVL5, PLPPR4, SERPING1, CDH1, FGG, MDM2, IGKV4-1, CCN1, PTPRD, REG1A, IFITM1, NR4A1, GULP1,
ITGA4, PCDH17, LEF1, TCF21, PRR7, BEX1, LMO3, SPARCL1, ALDH5A1, SULF1, GUSBP3, CALD1, MEIS1, EPHX1, WLS, MFAP4, HBB, RHOB, FGFR3, CCL4, CKB, ADD3, ACKR3, ZNF331, TMSB15A,
WNT4, F3, NR4A2, FOSB, FOXF1, ISYNA1, CFD, GLUL, SEPTIN6, EGR3, ADH1B, LYN, LTBP1, PRKAR2B, IL6, HIP1, SERPINA1, RASGRP1, CILP, PEG3, JUN, RGS5, HP, RHOBTB3, HSD11B1,
DNPH1, H1-2, FAT4, ZNF264, COL18A1, IER3, TCF4, MXRA5, SLIT2, PRKCB, ST6GALNAC5, RGS4, NUPR1, TFPI2, LAMP3, LAMP5, SFTPB, PLPBP, CLU

Down-regulated or lower (73):
- GABRP (gamma-aminobutyric acid type A receptor subunit pi)
- PFKP (phosphofructokinase, platelet)
- SLN (sarcolipin)
- PLK1 (polo like kinase 1)
- RNPS1 (RNA binding protein with serine rich domain 1)
- PNN (pinin, desmosome associated protein)
- ATP1B1 (ATPase Na+/K+ transporting subunit beta 1)
- NUP62 (nucleoporin 62)
- SHB (SH2 domain containing adaptor protein B)
- PACSIN2 (protein kinase C and casein kinase substrate in neurons 2)
- MB (myoglobin)
- FOXJ3 (forkhead box J3)
- KLK5 (kallikrein related peptidase 5)
- IDI1 (isopentenyl-diphosphate delta isomerase 1)
- CXCL5 (C-X-C motif chemokine ligand 5)
- PUM1 (pumilio RNA binding family member 1)
- CTBP2 (C-terminal binding protein 2)
- CD164 (CD164 molecule)
- MYBPC1 (myosin binding protein C1)
- CDC25B (cell division cycle 25B)
- PEG10 (paternally expressed 10)
- JMJD6 (jumonji domain containing 6, arginine demethylase and lysine hydroxylase)
- KRT17 (keratin 17)
- RAE1 (ribonucleic acid export 1)
- YTHDF1 (YTH N6-methyladenosine RNA binding protein F1)
- RFTN1 (raftlin, lipid raft linker 1)
- SOX9 (SRY-box transcription factor 9)
- FOSL1 (FOS like 1, AP-1 transcription factor subunit)
- PUF60 (poly(U) binding splicing factor 60)
- SRGN (serglycin)
- ZMYM2 (zinc finger MYM-type containing 2)
- MRPS2 (mitochondrial ribosomal protein S2)
- TMEM97 (transmembrane protein 97)
- PRRC2C (proline rich coiled-coil 2C)
- MELK (maternal embryonic leucine zipper kinase)
- CD36 (CD36 molecule (CD36 blood group))
- KRT14 (keratin 14)
- KRT6B (keratin 6B)
- HPGD (15-hydroxyprostaglandin dehydrogenase)
- TIMM9 (translocase of inner mitochondrial membrane 9)
- PCNA (proliferating cell nuclear antigen)
- MIA (MIA SH3 domain containing)
- PRPF4 (pre-mRNA splicing tri-snRNP complex factor PRPF4)
- VGLL4 (vestigial like family member 4)
- LTF (lactotransferrin)
- S100P (S100 calcium binding protein P)
- HSPA8 (heat shock protein family A (Hsp70) member 8)
- PACSIN3 (protein kinase C and casein kinase substrate in neurons 3)
- CDC20 (cell division cycle 20)
- KRT7 (keratin 7)
- SYNCRIP (synaptotagmin binding cytoplasmic RNA interacting protein)
- MAPKAPK2 (MAPK activated protein kinase 2)
- SLC38A2 (solute carrier family 38 member 2)
- CEACAM1 (CEA cell adhesion molecule 1)
- MMP7 (matrix metallopeptidase 7)
- BAG3 (BAG cochaperone 3)
- SERPINB5 (serpin family B member 5)
- TXLNA (taxilin alpha)
- NXN (nucleoredoxin)
- PKM (pyruvate kinase M1/2)
- SLC1A1 (solute carrier family 1 member 1)
- CSNK1D (casein kinase 1 delta)
- RAD23B (RAD23 nucleotide excision repair protein B)
- USP1 (ubiquitin specific peptidase 1)
- KPNA2 (karyopherin subunit alpha 2)
- TFAP2B (transcription factor AP-2 beta)
- TCN1 (transcobalamin 1)
- TBC1D4 (TBC1 domain family member 4)
- CALML5 (calmodulin like 5)
- TGFBR2 (transforming growth factor beta receptor 2)
- CHERP (calcium homeostasis endoplasmic reticulum protein)
- NRN1 (neuritin 1)
- TNFRSF11B (TNF receptor superfamily member 11b)
